Organism: Homo sapiens
Source: BioGRID ORCS
Library: CRISPRn phosphatase domain library (Vakoc, 2022) (CRISPRn, knockout, Cas9)
Format: Pool, negative selection
Genes scored: 217
Analysis: Log2 Fold Change (L2FC)
Hit criterion: Score.1 (Log2FC) < -1.25
Study: Polyanskaya SA (2022), PMID 35021089

Hits (15):
- PTPMT1 (protein tyrosine phosphatase mitochondrial 1): Log2FC -3.77
- SACM1L (SAC1 like phosphatidylinositide phosphatase): Log2FC -3.58
- PPP2CA (protein phosphatase 2 catalytic subunit alpha): Log2FC -3.39
- TIMM50 (translocase of inner mitochondrial membrane 50): Log2FC -3.08
- PPP4C (protein phosphatase 4 catalytic subunit): Log2FC -3.08
- PNKP (polynucleotide kinase 3'-phosphatase): Log2FC -2.89
- CTDSPL2 (CTD small phosphatase like 2): Log2FC -2.51
- PPP1CB (protein phosphatase 1 catalytic subunit beta): Log2FC -2.47
- RNGTT (RNA guanylyltransferase and 5'-phosphatase): Log2FC -2.42
- SSU72 (SSU72 homolog, RNA polymerase II CTD phosphatase): Log2FC -2.41
- PTPN7 (protein tyrosine phosphatase non-receptor type 7): Log2FC -1.91
- PTPN23 (protein tyrosine phosphatase non-receptor type 23): Log2FC -1.88
- CTDP1 (CTD phosphatase 1): Log2FC -1.82
- PMM2 (phosphomannomutase 2): Log2FC -1.56
- PPP6C (protein phosphatase 6 catalytic subunit): Log2FC -1.48

Screen: Cell-essential genes in NOMO-1
Cells: NOMO-1 (Acute Myeloid Leukemia Cell Line)
Setup: Timecourse, 10 Doublings
Phenotype: cell proliferation
